Organism: Mus musculus (genes given as human orthologs)
Source: Harmonizome dataset RummaGEO Drug Perturbation Signatures
Set type: drug perturbation
Association: gene-drug perturbation associations by differential expression of gene following drug perturbation
Measurement: gene expression by RNA-seq

Increased expression (267):
AANAT, AARD, ADAM7, ADGRE1, ADISSP, ADRA1D, AGR2, AIF1, AKR1E2, AMDHD2, ANGPT1, ANTXR2, APBB1IP, ARID5A, ARMC9, ASPM, ATF3, ATP10A, ATP1A1, ATP7B, ATP8B3, AXDND1, AZIN1, B4GALNT3, BCL3,
BHLHA15, BLACAT1, C1QA, C1QB, C1QC, C1RL, C3AR1, C8orf82, CARMIL1, CASP3, CCDC194, CCDC69, CCL5, CCNB2, CD14, CD180, CD22, CD33, CD37, CD52, CD53, CD68, CD81, CD9, CDCA3,
CDH26, CDKL5, CEBPD, CELSR2, CENPA, CENPE, CENPF, CFAP210, CFI, CHCHD6, CHRD, CHRNA3, CHRNB4, CIAPIN1, CLEC5A, CLEC7A, CLU, CSF1, CSF3R, CST7, CTSA, CTSB, CTSK, CTSS, CX3CR1,
CYP21A2, CYTH4, DAAM1, DCPS, DHX32, DOK4, DPY19L3, E2F6, ESR1, FAM186B, FBXO24, FCER1G, FCRL2, FLOT1, FREM1, FUOM, GAA, GAN, GPR143, GPRC5C, GRHPR, GSK3B, HAT1, HAVCR2, HEG1,
HELB, HEXB, HMMR, HMOX1, HSCB, HSPB6, ID2, IFNAR2, IFT57, IGFBP7, IKBIP, IL6ST, INHBB, IRF9, IRS1, ITGB2, JAK3, KCNAB1, KIAA2012, KIF11, KIF20A, LAD1, LALBA, LAPTM5, LEMD1,
LGALS3BP, LMAN1, LMO1, LPO, LRRC52, LY86, LY9, MAB21L3, MADCAM1, MAN2B1, MAP1LC3A, MAP3K1, MAP3K4, MAPKAPK2, MGST3, MINDY2, MKI67, MMD, MYO1D, MYO1F, MYO5B, NAA35, NAPRT, NCAPH, NCKAP1L,
NEDD4L, NLGN3, NLRC5, NOL3, NPL, NTRK1, NUGGC, NUP62CL, OAT, ODC1, OSBPL10, OSMR, P2RY13, P3H3, PARP3, PBXIP1, PCOLCE, PDCD5, PDK1, PDK3, PDLIM3, PFN2, PGF, PGK1, PIEZO1,
PIK3CG, PITRM1, PLD3, PLIN2, PLIN4, PLSCR2, PNPO, POLR3K, PPP1R1B, PPP6R1, PRC1, PRELID2, PRPS1, PTPN2, PTPRC, R3HCC1L, RAB33B, RAD21, RAP1B, RASAL3, RASSF10, RELL1, RFX2, RGL1, RGMA,
RNASE12, RNF144B, RNF38, ROCK2, RPN2, SBNO2, SCGB1C1, SCNN1G, SELPLG, SERPINF2, SGSM2, SH3PXD2B, SHB, SHBG, SIAE, SKAP2, SLA, SLC15A3, SLC25A12, SLC37A2, SLC39A14, SLC5A11, SLC6A20, SMARCA2, SMIM3,
SNX10, SOAT1, SOCS3, SORD, SORL1, STAT1, STAT2, STAT3, STING1, SULF2, SUSD1, TECPR2, TENT5C, TEX2, THBS1, THG1L, THPO, THUMPD3, TIMM10B, TMCC3, TMED6, TMEM176A, TMEM176B, TMEM237, TMEM86A,
TNC, TNFRSF1A, TREM2, TRMT2A, TSC22D4, TYROBP, UBE2C, UBR3, USP3, VAV1, VIT, WDFY4, WFDC3, WNT5B, ZDHHC23, ZNF251, ZNF7

Decreased expression (221):
DBNDD2, RAMP2, GLUL, WIPI1, MAP6D1, TDRD9, SERPINC1, KCTD2, PIP4K2C, ASPNAT, ITGB3, MICAL1, ENPP2, CCND1, PCYT2, TENM4, NUAK2, CMTM4, HMGCS1, PLXNB1, C21orf140, ALDH1L1, GALNT4, HSDL1, SLMAP,
CNTNAP2, NT5E, RAB39A, PTGES2, HSPA8, AK2, WNK4, BCR, OR2D2, KCNA2, SEC14L2, HPD, CHKA, HSD17B7, EIF4G3, SLC43A2, SQLE, FABP1, DEPTOR, FFAR2, SHISAL1, PTGIS, DNAJA1, HAPLN3, CHP2,
MTHFR, BMP6, RBP4, FGA, LIM2, SLC6A6, GNAL, ASIC2, BMP4, FAM184A, BTBD10, ALDOB, PXN, VIPR2, DZIP1, DHRS3, RNF145, SPRY2, BMP2, LOXL4, PLEKHA7, AHSG, APOA1, INSIG1, CLDN10,
FASN, AFP, SLC22A8, GSG1L, TTLL3, SIPA1L3, SLC2A1, WFIKKN2, FGB, CCNJL, PTGES, FADS1, FDFT1, SLC16A14, MEAK7, MYRF, FSCN1, EHD3, RMND5A, B4GAT1, ACSL6, TAFA3, SLCO1C1, S100A9, SIX3,
SLC6A13, MPP2, CA10, TCFL5, FAM168B, S100A8, SLC38A1, NOG, ALB, SCARB1, PROC, S100PBP, LGI1, RNF24, EMC8, CEP128, FGFBP3, OTC, KNG1, PTCH1, FGG, MT3, PMM1, CRB2, ELOVL6,
HTR3A, CRY1, CPA2, GPR135, ADIPOR1, MSMO1, IDI1, SEPTIN8, PCSK5, OLFM1, UBL3, ITIH1, RPL3, PPP1R16A, PAQR7, B4GALT1, TSPAN7, TOM1L2, APCS, FADS2, SEMA4A, TFF3, LRTM2, FCHO1, SV2B,
LRAT, SRD5A1, TNFAIP2, COL8A2, HEMGN, KIF13A, ETV5, NLK, GC, ARHGAP35, PLTP, RTN1, ING1, OGA, IL25, GNAI1, AZIN2, SLC16A6, SEPTIN4, F12, TOB1, APOH, PELI2, LBH, SREBF2,
SCUBE3, RAB11FIP4, MBOAT7, NSDHL, RD3L, TM7SF2, SLC5A5, TMEM97, ZNF691, TMEM185A, ITPK1, HPX, UPK3B, DYNLL2, SPRY4, BDNF, PRKAG3, L3HYPDH, CDIP1, CYP51A1, STOX1, CPB2, ETV4, DNAI2, PTPRM,
ST3GAL3, ADAMTSL4, RASL11A, APLP1, MFSD2A, VEGFA, APOM, RNF14, IDE, NOS1, GYS2, PGP, SLC24A1, DAO, GNAO1, STAT5B, IRS2, MVD, ANKH, SPTSSA, ITIH4

Gene set: GSE184902_3_v_1_adiponectin_mouse
bulk rna seq wt rpe p30 retinal pigmented epithelium cells age (days) 30 strain c57bl/6j vs bulk rna seq ko rpe p30 retinal pigmented epithelium cells age (days) 30 strain c57bl/6j adipor1 / (RummaGEO, )
Study: GSE184902
Link: https://rummageo.com/term-search?q=GSE184902
